Organism: Homo sapiens
Source: Enrichr library RummaGEO DrugPerturbations 2025
Set type: genes differentially expressed after treatment with a drug or compound
Resource: https://rummageo.com/

Up-regulated or higher (1157):
AAK1 ABCD3 ABCE1 ABHD18 ABHD3 ABLIM1 ACADSB ACAP3 ACD ACIN1 ACOX1 ACP3 ACTRT3 ADAM18 ADAM2 ADAM9 ADGRG6 ADI1 ADM AFDN AFF1 AGA AGBL3 AHI1 AIDA
AIG1 AIMP1 AK1 AK3 AK6 AK9 AKIRIN1 ALCAM ALDH6A1 ALDH9A1 ALG11 AMMECR1 AMOTL1 ANAPC4 ANAPC7 ANKEF1 ANKRD28 ANKRD44 AP1G1 APPBP2 APPL2 AQR ARG2 ARGLU1 ARHGAP29
ARHGAP32 ARHGAP42 ARHGAP5 ARHGEF38 ARID1B ARID2 ARID4B ARL6IP5 ARL8B ARMCX5-GPRASP2 ARPP19 ARRDC3 ARRDC4 ARSD ARTN ARV1 ASAH1 ASAP2 ASCC3 ASF1A ATAD2B ATAD3B ATF5 ATG3 ATG5
ATMIN ATOSA ATP1B1 ATP2B1 ATP2C1 ATP5IF1 ATP5PF ATP6V1A ATP6V1B2 ATP6V1C1 ATP6V1D ATP8B1 ATPAF1 ATXN7L3B AUP1 BABAM2 BAG5 BANK1 BCAS2 BCKDHB BCLAF1 BICD1 BLOC1S6 BLZF1 BMX
BORCS7 BRCC3 BROX BTBD7 BZW1 C11orf58 C1orf116 C1orf53 C21orf91 C3orf62 C5orf15 C6orf62 CAB39 CAB39L CACYBP CALD1 CALM2 CAMK2N1 CAMSAP2 CAND1 CAPRIN1 CAPZA1 CARD16 CASP8AP2 CBFB
CCAR1 CCDC149 CCDC47 CCDC66 CCDC83 CCN3 CCNB1 CCNC CCNE2 CCNL2 CCT2 CCT5 CCT6A CCT8 CD164 CD274 CD2AP CD46 CDC16 CDC42SE2 CDC50A CDH26 CDK11A CDK8 CEMIP2
CENPC CERT1 CFAP263 CFAP73 CHRM3 CIP2A CISD2 CITED2 CLCC1 CLCN3 CLDN8 CLIC4 CLSPN CLTC CMPK1 CMTR2 CNOT2 CNOT7 CNTNAP2 COA7 COBLL1 COG3 COLEC11 COMMD10 COPS3
COPS4 COPS5 COX20 CPEB4 CPLANE1 CPNE3 CPSF2 CPSF6 CPT2 CREB3L4 CREBL2 CREBZF CRISPLD2 CRNKL1 CRYZL1 CSDE1 CSMD1 CSNK2A2 CSTF3 CTCF CTDSPL CTNNAL1 CUL2 CUL3 CUL4A
CWC15 CWF19L2 CWH43 CYCS CYP2C9 CYP4V2 CYTH2 CYTH3 DCAF13 DCBLD2 DCUN1D1 DCUN1D5 DDAH1 DDC DDX1 DDX27 DDX39B DDX3X DDX3Y DDX43 DDX46 DDX5 DDX52 DDX55 DDX56
DDX6 DENND1A DENND1B DGKB DGKH DHRSX DHX15 DHX29 DHX9 DICER1 DIMT1 DIPK2B DIS3 DKC1 DLGAP3 DLGAP5 DNAH8 DNAJA1 DNAJC13 DNAJC15 DNAJC16 DNAJC5 DNAJC7 DNASE2B DNMBP
DNTTIP2 DOCK7 DONSON DPY19L3 DSC3 DSEL DSTN DTD2 DTNA DTNB DUSP16 DYNC1LI1 DYNC1LI2 DYNLT1 DYRK1A EBAG9 ECHDC1 ECHDC2 ECPAS EEF1E1 EFHC2 EFNB2 EGLN1 EIF1AX EIF1AY
EIF2AK1 EIF2AK2 EIF2B3 EIF3B EIF3J EIF4E EIF4G2 EIF5 EIF5B ELOA ELOVL6 EME2 EML4 EML5 ENOPH1 ENOX2 ENPP5 ENSA EPC1 EPC2 EPCAM EPHA10 EPHA6 EPHA7 EPM2AIP1
EPRS1 EPS15 EPS8 ERBIN ERMAP ERMARD ETF1 ETFRF1 ETV1 EWSR1 EXOC6 EXOSC10 EXOSC6 EXPH5 F8 FA2H FAF2 FAIM FAM111A FAM111B FAM120AOS FAM13B FAM162A FAM169A FAM193A
FAM217B FARSB FASTKD5 FBF1 FBXL17 FBXO42 FBXO9 FDX1 FEM1C FHIP2A FKBP3 FMNL3 FNBP1L FNDC3A FNIP1 FNTA FOCAD FOLH1 FOSL2 FOXO3 FSD1L FTSJ3 FUBP1 FUS FYRD1
G3BP1 G3BP2 GABRB3 GALNT1 GALNT3 GARS1 GASK1B GBE1 GCC2 GDI2 GFM1 GFPT1 GGNBP2 GGPS1 GHITM GIGYF1 GLMN GLYAT GLYATL1 GMNN GNAI3 GNL2 GNL3 GNL3L GOLGA1
GOLGA4 GOLPH3L GPATCH4 GPR63 GRIK1 GRIK5 GRSF1 GSPT1 GTF2B GTF2H1 GTF2H5 GTF2I GTF2IRD2B GTF3C6 GTPBP4 GUCY1A1 GUF1 GULP1 H2BC21 H3-7 HACD3 HAT1 HDAC2 HDDC2 HDGFL3
HEBP2 HECTD2 HGSNAT HIF1A HLCS HMGB3 HMGCR HMGCS1 HMGN1 HMGN2 HMGN3 HNF1B HNRNPA2B1 HNRNPA3 HNRNPAB HNRNPD HNRNPDL HNRNPH1 HNRNPH2 HNRNPH3 HNRNPK HNRNPM HNRNPR HNRNPU HP1BP3
HSD17B12 HSD17B4 HSPA4 HSPA8 HSPA9 HTATIP2 HTATSF1 ICA1 ICA1L IDI1 IFNAR1 IFT25 IFT74 IGIP IL6ST ING3 INTS3 INTS6 INTS7 INTS8 ITGB1BP1 ITM2B JAG1 JAK2 JMJD1C
KAT14 KAT6B KCNH8 KCNJ3 KCNN2 KCTD3 KDM5D KHDRBS3 KIDINS220 KIF21A KIF5B KIFAP3 KLHL1 KLHL11 KLHL42 KPNA2 KPNB1 KRCC1 KRTAP11-1 KYAT3 LACTB LANCL2 LARP7 LARS1 LATS1
LIMA1 LLPH LMNB1 LONP2 LONRF2 LPAR6 LRP11 LRRC1 LRRC31 LRRC72 LRRFIP1 LRRN1 LSG1 LSM5 LTAP1 LTN1 LTV1 LUC7L3 LUZP2 LYRM2 LZIC MACIR MACO1 MACROH2A2 MAGEA10
MAGEA4 MAGI3 MAL2 MANEA MAOA MAP2K4 MAP3K20 MAP3K7 MAP4K4 MAPK1IP1L MAPK6 MAPRE2 MARCKS MARCKSL1 MARK1 MARVELD2 MAST4 MBNL2 MBOAT2 MCCC1 MCCC2 MCL1 MCM4 MCM6 MCTP1
MDM2 MEAF6 MED17 METAP2 METTL14 MGST1 MIA3 MICOS10 MIMS2 MLPH MMADHC MMP1 MMP12 MORC3 MORF4L1 MPC1 MPG MPHOSPH10 MPV17L MRFAP1 MRFAP1L1 MRNIP MRPL1 MRPL15 MRPL39
MRPS35 MSH6 MSL1 MSRA MTARC1 MTCH2 MTERF2 MTO1 MTREX MYH10 MYNN MYO6 MYRIP NAA15 NAA20 NAALADL2 NAP1L5 NAPEPLD NARS1 NBPF12 NCAPG NCBP1 NCOA2 NCOA5 NCOA7
NDC80 NDUFAF4 NDUFS1 NEMF NETO1 NFAT5 NFXL1 NHLRC1 NIFK NIPAL1 NIPAL2 NIPSNAP2 NIPSNAP3A NIT2 NLGN4Y NME7 NOL11 NOL9 NOP14 NOP56 NOP58 NOTCH2NLC NPEPPS NPIPA8 NRAS
NRDC NREP NRG3 NRIP1 NRP1 NSA2 NSF NT5C3A NT5DC1 NTNG2 NUCB2 NUCKS1 NUDT15 NVL NXF1 OCIAD1 OCLN OGT OLA1 OPRK1 OR51E2 OR5AS1 ORC3 ORC4 OSBPL1A
OSBPL9 OTUD3 OTUD7B P3H2 PABPC5 PAFAH1B1 PAICS PAIP1 PALS1 PAPOLA PARP2 PBRM1 PBX3 PCDH11X PCDHB11 PCDHB5 PCM1 PCNA PCNX4 PCYOX1 PDCD2 PDCD4 PDE10A PDE3B PDS5A
PEG3 PERP PGBD2 PGM2 PGRMC2 PHACTR2 PHF12 PHF14 PHYH PIGG PIGM PIGN PIGY PIK3R1 PIK3R3 PITRM1 PKIB PKN2 PKNOX1 PLCB4 PLEKHB2 PLGRKT PLK2 PLPP5 PLRG1
PLXDC2 PMEL PMS2 PNN PNRC2 POLI POLR2B POLR3B PPA2 PPCS PPFIA2 PPIL4 PPM1H PPP1CB PPP1R10 PPP1R12A PPP1R15B PPP1R9A PPP2R1B PPP2R2A PPP4R3A PPP4R3B PRAC1 PREPL PRKACB
PRKAR1B PRKAR2A PRKD1 PRP4K PRPF3 PRPF38B PRPF39 PRRT1B PSAT1 PSMA1 PSMA4 PSMD1 PSMD12 PSMD14 PSMD6 PSME3 PSMG1 PTPN21 PTPRG PTPRK PTPRR PURA PUS10 PUS7L PYROXD1
PYURF QRSL1 QTRT2 RAB14 RAB18 RAB2A RAB33B RAB3GAP2 RAB4A RAB6A RAB6C RALA RALB RAN RANBP3L RAP1A RARS2 RASEF RB1 RBAK-RBAKDN RBBP6 RBBP8 RBM12 RBM22 RBM25
RBM26 RBM3 RBM39 RBM45 RBM47 RBM5 RBM8A RBMX RCBTB2 RCHY1 RCL1 RCOR3 RDH10 RDH11 RDX REEP1 REEP5 RELCH RELN RER1 RERE RGS2 RIMKLA RIMS1 RIPK1
RIPOR2 RLN1 RLN2 RMDN1 RMND5A RNASE1 RNF103 RNF115 RNF141 RNF144B RNF145 RNF146 RNGTT RO60 RPAP2 RPF2 RPRD1A RPRD2 RPS4Y1 RPS6KA6 RRAGB RRAGC RRM1 RRM2 RRP15
RSPH1 RSPH3 RSRC2 RTCA RTN1 RTN4 RWDD1 RWDD2A RXYLT1 SAFB2 SAMD13 SAMD15 SBDS SC5D SCAF4 SCAF8 SCCPDH SCFD1 SCRN3 SCYL2 SDAD1 SEC11C SEC23B SEC23IP SEC31A
SEC63 SELENBP1 SEMA6A SENP6 SEPTIN11 SERAC1 SERINC1 SERINC3 SESN1 SET SETD7 SETDB2 SETMAR SF1 SF3B1 SF3B3 SFMBT1 SFPQ SGMS1 SH3RF1 SHOC2 SHPRH SHTN1 SIRT1 SKIC3
SKP1 SLC12A2 SLC19A2 SLC20A1 SLC22A10 SLC22A2 SLC22A3 SLC25A13 SLC25A16 SLC25A17 SLC25A21 SLC25A30 SLC30A10 SLC30A4 SLC30A9 SLC31A1 SLC35A5 SLC35E2B SLC35F5 SLC38A2 SLC39A6 SLC41A2 SLC9D1 SLF2 SLITRK3
SLK SLTM SMAP1 SMARCA5 SMARCAD1 SMARCE1 SMC5 SMIM10L1 SMPDL3A SNRK SNRPB2 SNTB2 SNX2 SNX3 SNX5 SOAT2 SON SP8 SPAST SPATS2 SPOPL SPTAN1 SPTLC3 SQLE SREK1
SRFBP1 SRP54 SRP72 SRRM1 SRSF1 SRSF10 SRSF11 SRSF2 SRSF3 SRSF5 SRSF6 SRSF8 SS18 SSB SSBP2 SSR1 ST13 ST7L STARD4 STAT2 STEAP1 STEAP2 STIM2 STMN1 STRBP
STRN3 STX19 STXBP3 STXBP4 STXBP5 SUCLA2 SUMO2 SUPT16H SUPT6H SUSD6 SUZ12 SV2C SVIL SVIP SYCP2 SYNCRIP SYT4 TAB3 TACC1 TAF13 TAF15 TAF9 TAF9B TAPT1 TARDBP
TARS1 TARS3 TBC1D4 TBCK TCEA1 TCEAL4 TCEAL8 TCP1 TCTN1 TDG TDRD3 TELO2 TENM2 TET2 TFAM TGM3 THEM4 THNSL1 THOC1 THRB TIAL1 TIPIN TIPRL TLCD4 TLL1
TM9SF2 TM9SF3 TMCO1 TMEFF2 TMEM106B TMEM126B TMEM131 TMEM144 TMEM179 TMEM181 TMEM184A TMEM192 TMEM237 TMEM254 TMEM38B TMEM45B TMEM62 TMEM87A TMPO TMPRSS4 TMSB4X TMX4 TNFRSF10D TNRC6C TOP1
TOP2B TOR1AIP1 TOR1AIP2 TOX4 TP53INP1 TP53RK TPD52L1 TPMT TRA2A TRA2B TRIB1 TRIM25 TRMT10C TRMT6 TSNAX TSPYL1 TSPYL4 TTC14 TTC3 TTLL3 TULP4 TXLNA TXNDC9 TXNL1 TYMS
UBA5 UBE2A UBE2D3 UBE2E3 UBE2J1 UBE2Q2 UBE2V2 UBE3A UBLCP1 UBP1 UBR3 UBXN8 UCHL3 UFL1 UGDH UGGT2 UGP2 UGT2B15 UGT2B17 UPF2 USO1 USP1 USP14 USP15 USP25
USP47 USP48 USP9Y UTP14A UTP15 UTRN UTY VAMP7 VBP1 VDAC3 VEZT VPS26A VPS26C VPS41 VPS45 VPS54 VRK2 WARS1 WASHC4 WASHC5 WDFY3 WDR19 WDR3 WEE1 WLS
WTAP XRCC5 XRN2 YAP1 YBX1 YJEFN3 YTHDF2 YWHAB YWHAQ YWHAZ ZBED11 ZBED3 ZBED5 ZBED8L ZBTB35 ZBTB43 ZC3H14 ZC3H8 ZDHHC11 ZDHHC2 ZDHHC6 ZFP82 ZFY ZKSCAN2 ZMPSTE24
ZMYM4 ZMYND11 ZNF136 ZNF140 ZNF141 ZNF160 ZNF180 ZNF207 ZNF253 ZNF260 ZNF292 ZNF320 ZNF326 ZNF33A ZNF347 ZNF37A ZNF415 ZNF429 ZNF43 ZNF431 ZNF480 ZNF491 ZNF518B ZNF552 ZNF569
ZNF570 ZNF583 ZNF587B ZNF605 ZNF606 ZNF625 ZNF638 ZNF644 ZNF664 ZNF680 ZNF714 ZNF718 ZNF721 ZNF724 ZNF730 ZNF761 ZNF770 ZNF776 ZNF793 ZNF813 ZNF814 ZNF83 ZNF84 ZNF844 ZNF85
ZNF888 ZNF91 ZNF93 ZPLD1 ZSWIM5 ZUP1 ZZZ3

Down-regulated or lower (1239):
SLC37A3, SESN3, DIDO1, WIPI1, MIURF, APOL3, NFATC4, GALP, MICAL2, PLA2G4A, TRANK1, NLGN4X, B4GAT1, PROB1, DNAJB5, TRDN, NTAN1, TSPAN33, ADAM23, PPM1M, MDC1, MATN2, NCOA3, HLA-C, SYNGR1,
COLGALT1, PPP4R4, CARD10, SH3PXD2B, MTURN, BAMBI, PEX26, C14orf132, ERBB3, IDH2, NXPE3, DTX4, EPHB4, SMPD3, ELF4, IGFBP2, PLIN4, MBOAT1, HSPB8, NLGN1, RIMS3, RYK, TFAP2C, TCF7L2, ABHD2,
HSP90AA1, ST3GAL1, NR4A1, SIX1, AFF3, EHD3, CBL, STX2, GPR176, PPM1J, PDGFC, CARNS1, PPIC, DAXX, ACSS1, FYCO1, SMIM10L2B, GPRIN2, SEMA6B, TMSB10, LOC102724428, HMGB1, CTSC, FGD1, FOXRED2,
SNX33, PLXNA1, NCAPG2, AGPAT4, KMT2A, PARD6G, SPIRE2, TRPV3, CBX2, LRG1, CFAP92, DDIT4L, SPHK1, UBE2H, SIRPA, VASH1, CKMT1B, CPOX, SPRED1, MAPK13, RALGAPA2, CHST11, CNTNAP4, KCNH8, PARP14,
CDCP1, PI3, PFAS, FZD7, CENPH, PEG10, CDH24, TAGLN2, RASL11A, SEC23A, TBKBP1, ENTPD2, TRIM7, NKD1, LNX1, RELB, HOMER2, SLC67A1, SRGAP2, ACSF2, HPSE, CARMIL2, AQP3, UXT, HOXA11,
EEIG1, OTULINL, ABCC4, MEGF9, IGF1, IGFBP5, VANGL2, RAB24, GPC4, S100P, BPGM, SLC29A1, MAFG, TPRA1, EPAS1, CRTAP, PMEPA1, SPATA13, IGFBP4, MTIF3, DPP4, CHST12, DUSP4, NFKB1, BTG2,
ACVR2B, APOL6, WNT10B, LAMC3, ALDOC, TMTC2, PDGFRL, RPS20, TTYH2, BIRC3, TUB, PLD2, KAZALD1, LY6E, HOXB7, ARHGEF2, KIAA0040, UBE3C, UBL3, TNS1, GPR153, FUCA2, PROSER2, MLLT6, RNASEH2A,
KCNK6, JPH3, ST6GALNAC1, INHBB, PAX1, JPH1, ATP2A3, CAMLG, CT45A1, MLKL, FOXO6, NRXN2, ANXA6, BICD2, CACNB3, STEAP3, CLEC16A, PTGFR, SDC1, GHDC, ELL3, TACSTD2, ARRB1, PLLP, TRIOBP,
AADAT, CRYBG1, TUBGCP4, SERPINB5, NUDT8, METTL22, SSH2, RCN3, ADRB2, HIP1, JCAD, HOXA13, KLHL29, FCGRT, PRKX, SMAD5, ZBTB10, SCARF2, PNPLA6, SEC14L2, CYRIA, TYRO3, MRPS18A, NCAPD2, HLA-A,
RTN4RL1, NIPSNAP1, GADD45B, PLEK2, NALF2, CANT1, STX16, RHOBTB3, HLA-E, TRIP10, RAI14, EIF2A, AKAP1, PHLDA1, THSD7B, TEAD4, DGKZ, IRF1, SMARCD3, PBX1, LARGE2, KRABD3, LIFR, SEMA4C, GBA3,
PPIP5K1, ZC3H12A, TRAK1, SGPP1, SACK1F, LAMA4, FZD4, PLCD3, TRERF1, REEP2, ACAP2, KDELR3, RAB31, DZIP1, CACNA1H, CCNB1IP1, PHF13, MICAL3, SRRM3, CREB3L2, CTC1, PROCR, STK39, KRT80, TMPRSS13,
ASB13, CERS6, BCOR, CYP1B1, IGF2BP3, SYNPO, GPN3, CLEC7A, MCM3, STAT3, CLSTN3, OPTN, ABCA2, KLF7, CACNB1, HILPDA, SIX4, TRIM14, PRDX1, CDR2L, LIN7A, MADD, ZCCHC24, SCN4B, CDK6,
HCFC1R1, CBLN2, ELOVL2, TMTC1, SDCBP2, SH3PXD2A, ITPRIP, SLC35G1, LITAF, MRPS24, KIF13B, ERO1A, RNF24, TNFRSF19, S1PR3, LAMA5, PCYOX1L, HS3ST3A1, GALNT17, ELL2, MKRN1, LGALS3BP, IMPDH1, ST14, UBA7,
KREMEN1, ENDOD1, HEPH, ATP10A, PLEKHF1, IRF2BP2, DEGS1, NDUFB7, LAPTM4B, PLEKHA6, RBFOX2, OAF, COL6A2, HES7, CPAP, PER1, HMGA1, IFITM2, ZNF208, SORD, PIM3, IRF7, DENND2D, TMEM216, DENND3,
TP53I11, GTF3A, POF1B, SACS, SMOX, CAMK2G, ANO6, ADAMTS7, HSPG2, CCDC88C, RASSF3, NOTCH3, TMPRSS11E, ITGB4, CELSR3, H1-0, CNTN5, KLKB1, ADAM11, CTIF, CCDC88B, ADCY7, PDIA4, FAM234B, SLC51A,
TM4SF1, TNS2, MIPEP, PRAME, CRIM1, FBLN2, SLCO3A1, KCNMA1, RHOF, UNC119, AP1S1, CCDC169-SOHLH2, FNDC3B, EPHA2, ATG9B, EMP2, MELTF, FSCN1, PAQR5, ROM1, FZD2, ASAP1, CBX7, MAGEA1, ZNF728,
ADAMTS3, PPIF, ESPN, SCO2, TNFAIP3, SEMA3G, TJP3, EPHB3, MYRF, PLPP1, ATP8B2, FGD3, LAMC1, GGA1, CABIN1, AHR, ATOSB, SLC41A1, LCN2, LMO4, PLS3, RRM2B, PLP2, ZDHHC8, ALPK1,
CT45A10, IRF9, CNNM1, HERPUD1, NAB1, DNMT3A, ALDH18A1, GALNT15, YPEL2, CERCAM, MOB1A, KCNQ2, KLRG2, GRHL2, SPDEF, AZGP1, POLR1D, LMBR1L, SLC41A3, UGT8, NES, NAV1, PDZRN3, QARS1, ZNF385B,
TIFA, LAMB1, NPY1R, FJX1, BAHD1, IRS2, BCL3, IRX4, MXD3, DLX1, FRY, IL17RD, TNFSF15, FERMT2, MYCL, MAGEF1, DIRAS1, UBE2L6, UNC5A, PPFIA4, CLIP2, RHBDF2, ZNF676, CYFIP1, MYLIP,
NLGN2, LHX9, INPP5J, IFITM1, SDHD, PSCA, ANKH, RBPMS2, SLC25A48, SOX9, PEAK1, DNAJB11, ITM2C, CELF4, KYAT1, PI4KA, PRKCSH, LPCAT4, LRP12, PLEKHG2, PHF21A, RFC3, IL6R, PPTC7, EDEM1,
KLK4, PDK3, C2orf72, MEST, PTPRU, RPIA, TRPV6, PRR14L, TLE1, APCDD1, TTC7B, ADGRB2, GNAI1, SLC45A3, IQSEC3, EPPK1, FAM110C, BOK, HENMT1, CMBL, MYORG, OAT, SLC23A1, SLC25A35, TACC2,
TNFSF10, EIF4EBP1, RAB11FIP1, RAB29, HDAC11, MMP15, TCOF1, ITGA3, MSN, B4GALNT1, PLA2G4D, NATD1, FXR1, IRF5, PLEC, ARL6IP6, CTSF, TAC4, MMS19, BAZ2A, B2M, QNG1, SMIM45, GDF11, PCOLCE,
SEMA3F, POLR1A, LDAF1, DOC2A, TSKU, LMTK2, HES2, JADE2, MYO18A, CDH15, CCDC59, DFFA, WASF3, DUSP2, ZNF217, UST, PHF11, SHF, CTBS, CDK18, RGL3, KLF15, LPL, LGALS1, PDE4A,
SLFN13, ARHGEF19, RNF150, YPEL1, RHOB, BCL6, ATG16L2, MYC, HIPK2, EFNB3, KCNK1, QPRT, RAB3B, COCH, PLCB1, WWP1, CAMKK2, CHD7, TSC22D3, MFHAS1, GKN1, FZR1, ACBD4, SALL2, CDK1,
BTG3, PDZK1IP1, ITPR3, CDC42EP1, NCEH1, ITPRID2, SLC39A14, TRIM2, FCGBP, SPTB, LETMD1, SCML2, TEAD3, NT5C, ST6GALNAC4, HPCAL4, RPL21, KLK15, ALG12, NKAIN3, STOM, COL27A1, ACTL6A, ABCB8, ADGRL2,
TMEM161A, EPOR, NEIL2, PDE1A, ABCC1, BCKDK, RASSF2, WT1, EML3, IGSF9B, PNMA2, CHST14, ROBO1, BNIP2, CYP27B1, SH2D5, TSPAN15, MRPL57, ASAP3, TCF20, GNB4, MIF4GD, STK26, SOX13, FKBP5,
CELSR1, NUDT4, TMEM63A, SERTAD2, SYT7, P2RY2, GXYLT2, HMGN4, SYDE1, VSIG10L, TFDP2, EIF3L, CADPS2, GAS2L1, FAM117A, MAP3K21, SLC7A1, PRSS27, DEF6, CD68, BSPRY, LPAR3, GPR156, GAB2, YPEL5,
RAB6B, CCL20, SERPINH1, IL32, MSI1, PPP1R1B, LDLRAD1, ELOVL7, KIAA0930, RUNX2, PAGE1, FAM13C, SLC13A3, NOTCH1, ARID5B, MXI1, SERPINE2, POLGARF, RNF182, GPC3, ALDH3B2, TSHZ2, CD24, RASD2, LAMB3,
DNAJC22, CCL2, WNT5A, ARHGEF26, KLHL35, TEX19, APLP1, TIMP2, LINGO1, JAM3, NKX3-1, EGFR, SASH1, AIF1L, METTL27, SCAP, MLEC, TMT1A, PLXNB2, FMNL2, ZNF703, INSR, GPR158, TRABD, SDC4,
SFTPA2, PRMT2IP, XBP1, PHF20, DOCK1, REPS1, QPCTL, NOVA2, OASL, BRINP1, B4GALT4, PTGS2, LDHB, PRPF38B, IFIT2, SMAGP, ADD3, ONECUT2, TNFAIP1, NUP210, ST6GALNAC6, EFEMP1, NCKAP5L, RNASE4, ZMAT3,
TMEM8B, ELF3, CHRNA2, PLCH1, TBC1D2B, DHRS3, IL27RA, ITPRIPL2, PLEKHA2, CALU, TAF4B, GUCY1B1, LANCL1, TPCN1, HSPH1, BTN3A1, ITIH1, RUVBL1, ARHGEF17, SP6, UNC13D, KIAA1549, ERMP1, SLC2A4, RTN2,
LDOC1, PNPLA2, SUSD2, KCNH2, MYO10, RET, CSNK1E, BDH2, YPEL4, MED12L, PFKP, GSTO1, PRSS23, ANKRD27, SRCIN1, LFNG, PITPNM3, OAS1, ZNF280A, HTR3A, NAP1L1, XKR9, CENPN, RNF157, ACTR3,
HBP1, IGSF3, COL18A1, CKMT1A, PHF1, C1orf167, OGDHL, ST8SIA4, KATNAL1, CSF1, SLC5A1, BTN3A2, CMIP, VEGFB, POLD4, C6orf89, CES3, PKP2, SSH3, DNAJB6, PFKM, NPM3, SRF, LGI2, CHST15,
TMEM164, MDK, AFAP1L2, MGAT5, MAPK11, ERFE, PPP1R14C, PDIA5, TSPAN1, GGACT, APBB1, ALDH1L2, STING1, ISOC2, MYO1E, HOXC8, ATP12A, OTUB2, RBMS2, SPECC1L, TRIM16, PXYLP1, KRT19, TMPRSS2, CHRFAM7A,
PDK2, MANF, APOBEC3C, ARRDC2, TMCC2, PRTG, NFKB2, IGF2BP2, MAFB, PITPNC1, STON1, HLA-B, MRPL14, ARHGEF40, MPST, C1QL4, SLC7A5, NECAB3, KLF13, SH3BP5, PNMA3, ABHD8, DUSP9, LOXL2, ASIC1,
SLC38A1, MTMR6, PRRC2B, METTL2B, ITGA5, ALDH2, AGFG2, GPRIN1, CDYL2, AGBL5, WASF2, EPHX1, EIF2D, TNIP1, CEP170, BFAR, CRIP2, NT5C1A, WNT7B, CRISP3, GALC, RABAC1, CTNND1, OAS3, RASSF4,
PPARGC1B, SHANK3, EPN2, ARHGAP6, PLA2G7, ZBTB12, TSPAN14, MED13L, ARHGAP44, NCKIPSD, RBM24, PRCP, ILDR1, GSTA1, NFKBIA, PDLIM1, JRK, CRACD, KIAA1191, NPC1, LTBP1, AGXT, ADAMTS1, GNAL, FAR2,
OCEL1, MEX3A, TPM4, NMNAT2, NOVA1, ENTREP3, SPTBN5, FBXL20, CPNE2, NR2F1, TUBB6, BNIP3, SLC16A3, MAPK12, SLC4A4, SCRN1, NME2, CNNM2, NFASC, NDRG1, LIMCH1, MTSS2, HSPA5, TGFBR3, OBSCN,
TRAP1, TMEM102, KDM7A, TMCC3, TBC1D24, TMEM120B, FKBP14, ARHGEF28, YDJC, CELSR2, NPW, SINHCAF, CSNK1A1, MAB21L4, ICOSLG, UBXN7, RELL2, FGFR1, AGO2, EPOP, BHLHA15, ANKRD13B, HTRA1, RAPGEFL1, SLC37A4,
HSP90B1, BMF, MXRA7, SYNE3, PRUNE2, KDM6B, POC1B, TTI1, STK17B, GLIS2, KCNJ11, TLCD2, HLTF, SCRN2, EFNA5, NSG1, SHROOM3, RARG, NDRG4, CECR2, CDON, MICA, GGH, CCDC71L, ETNK2,
EPB41L2, WNT8B, CDCA4, NRM, ECE1, SOCS4, ARAP3, TWF2, TRIM56, KIRREL1, CGREF1, CALCOCO1, KCNN3, SCUBE3, ASPH, PRSS12, TMCC1, KCNJ12, SEC24D, BCL2L12, SAMD14, PIANP, PPP1R3B, UBD, PRR5,
S100A13, BCORL1, LTB, SLC43A1, TUBGCP6, DGKA, VDR, KCNQ1, IFI6, PRKD2, ANKRD29, ZMIZ1, LRRN2, RASGRP1, HSD17B6, NAGA, TSPOAP1, MGLL, SEMA4B, COL1A1, TRIM6-TRIM34, DPP10, BEX5, TNFRSF21, DENND5A,
DOCK6, BST2, IQGAP2, KLK2, GABARAPL1, HMGXB4, FKBP1A, ITGA2, KREMEN2, BTG1, MXRA8, ARHGAP19, POMP, ACBD7, CNTN3, PTGS1, ADGRD1, ZNF395, CNTROB, SDF2L1, BMAL2, EPHA3, CRLF3, ADGRA2, TRIM59,
MPRIP, GPRC5B, QRICH2, IFIT1, EHF, ANTKMT, ARHGAP26, SULT2B1, TSPAN31, CA12, RHOBTB1, PDLIM3, TMUB1, SLC30A3, PRKCI, HES6, KDM3B, ERC2, GALNT14, TLN1, FAM110A, SYT13, VIM, SLC44A4, HMGCS2,
FAM50B, TNK2, RGMA, IFITM3, HBQ1, HBA1, TCEA3, BRSK1, CA8, ARK2C, CCDC69, DGKD, KLHL17, PPARA, DYM, FHOD1, CHPT1, EPN3, KMT2D, HSD11B2, PLEKHG4, CAMK2D, GTPBP3, DOK6, PCDH1,
PRAF2, SLC25A23, DAB2IP, PML, STAT5A, ZNF496, LTBP4, CRABP2, PREX1, HSD17B11, CAPN15, SVEP1, MED30, RPS6KA5, SYT17, DEPP1, SIPA1L2, PALLD, SCARA3, VCX, PNMA1, ELF5, CDPF1, ST6GAL1, GRIN2C,
RAB11FIP4, PPP1R16A, FLNB, ANKDD1A, PIGR, UBE2O, FHIP1A, AHNAK2, ALOX15, PIR, BRSK2, DNMT3B, SCD5, CNN2, ZNFX1, TBC1D1, COL5A1, AMOT, FAM222A, PYGL, GNL1, RCOR2, NEURL1B, RAP2B, ESYT3,
ZBTB16, TMEM268, PACSIN1, SBK1, IKBKE, WNK2, GSDME, NQO1, RTN4RL2, GSN, TTPA, INAVA, GYG1, GNPTAB, SAMD8, ZNF532, MLF1, LONRF3, CHST3, RGS14, CORO2A, SLPI, SLC16A2, MFGE8, CYB5R2,
LTBP3, SLC39A8, FKBP11, CAPN2, SLC33A1, TTC6, DRAM1, NNT, TNFAIP2, CASP10, GPX8, CXCL8, PRKCD, PTPN14, EEF1AKMT4, TSPAN13, HIVEP3, ZC3H12C, PM20D1, GSTM3, OSBPL2, DCHS1, KATNB1, RAB12, RPS21,
SYTL1, CEACAM19, BCAT1, GLRX, NECTIN1, C1D, GTF2H4, ERO1B, FOXO4, ANG, PLXND1, PGF, PSD3, PLEKHG3

Gene list: GSE125014 1 V 4 ENZALUTAMIDE HUMAN
Study: GSE125014
